Organism: Mus musculus
Source: Enrichr library RNA-Seq Disease Gene and Drug Signatures from GEO
Set type: genes differentially expressed between conditions of a GEO RNA-seq study
Resource: http://www.ncbi.nlm.nih.gov/geo/

Up-regulated or higher (499):
Bltp1, 5730480H06Rik, 9930111J21Rik2, A330044P14RIK, Abca9, Abcc3, Abcd2, Abhd2, Ablim1, AC132444, AC149090, AC182748, Acad9, Acadsb, Acer3, Acsl4, Adam12, Adamts9, Add3, Adgra3, Adgre5, Agap1, Ahnak, Akap13, Akap9,
Aldh1a1, Alox5, Ankrd44, Ano6, Anxa1, Anxa3, Aox1, Aox3, Ap1s3, Aplp2, Apoe, Arfgef1, Arglu1, Arhgap15, Arhgap18, Arhgef12, Arhgef3, Arhgef6, Asah1, Asap1, Atf7ip, Atp11c, Atp13a3, Atp1b1, Atp2b4,
Atrx, Atxn2, AW822252, B230219D22Rik, Samtor, Baz2b, Bicd1, Bmpr2, Bptf, Cacna2d1, Calcoco1, Cald1, Camk1d, Caps2, Cask, Ccni, Ccpg1, Cd163, Cd2ap, Cd33, Cdc42bpa, Cdk15, Cdon, Celf2, Cers6,
Ces2b, Ces5a, Cfh, Chd6, Chd9, Chil3, Chka, Clasp1, Clec7a, Clip1, Cmah, Cnot6l, Cox7a2l, Cpa6, Cpe, Cpne3, Crebrf, Crot, Ctnnal1, Ctsk, Cx3cr1, Cxadr, Cyp1b1, Nopchap1, Dcn,
Ddx3x, Deptor, Dicer1, Dmxl1, Dmxl2, Dnajb14, Dock11, Dock5, Dock8, Dpp10, Dpysl2, Dsg2, Dsp, Dst, Dtnb, E030030I06Rik, Ece1, Echs1, Eef1b2, Egflam, Eif4g3, Elk4, Epha5, Eps15, Erbin,
Ermp1, Esyt2, Esyt3, Etl4, Evi5, F11r, F13a1, F2r, F830016B08Rik, Fam91a1, Fat1, Fbxl20, Fbxo32, Fcgrt, Fcho2, Fchsd2, Fgd4, Foxp1, Frmd4b, Fry, Fyco1, Gas6, Gata6, Gda, Gin1,
GM10038, Gm10263, Gm10563, GM10715, GM10717, GM10718, GM10719, GM10720, GM10721, GM10722, Gm10780, GM10800, GM10801, GM11168, Gm11878, Gm11960, Gm13722, Gm14735, Gm15459, Gm15500, Gm17131, Gm17132, GM17555, GM17615, Gvin-ps4,
Gvin3, Gm20589, Gm21244, GM21738, GM21750, GM21833, GM21897, GM21962, Gm2316, Gm28635, Gm28661, Gm2962, Gm37102, Gm37515, Gm37601, Gapdhrt, Gm42669, Gm42718, Gm42785, Gm42927, Gm43498, Gm43540, Gm43960, Gm44578, Gm44715,
Gm45038, Gm45105, Gm4735, Gm6136, Gm6480, Gm9794, Gmfg, Gnaq, Gpcpd1, Gpm6a, Gpr34, Gpr37, Grk1, Grk4, Gxylt2, Hacd4, Hdac9, Hddc3, Heg1, Hexd, Hmcn1, Hnrnpr, Hook3, Hps3, Huwe1,
Ift80, Igf1, Igfbp4, Igfbp5, Ildr2, Insig1, Ints6l, Itga4, Itga6, Itgav, Itm2b, Ivns1abp, Kank1, Kcnab1, Kif13b, Kif3a, Kit, Klf3, Klf4, Klf9, Klhl24, Kmt2c, Kmt2e, Lair1, Ldhb,
Lgr4, Lifr, Lnpep, Lrp6, Lsp1, Lyve1, Lyz1, Lyz2, Macf1, Magi3, Man1a, Map1b, Map3k5, Marco, Mast4, Mbnl1, Mcc, Mdga2, Mdm4, Mef2a, Mef2c, Mertk, Mgst1, Mib1, Mical3,
Mid1, Mier1, Mmachc, Mmp9, Mprip, Mrgprc2-ps, Mrgpre, Mrpl48, Msi2, mt-Atp6, mt-Nd1, mt-Nd3, mt-Nd4, mt-Nd5, Mtus1, Muc16, Mycbp2, Myh10, Myo5a, Myo7a, Nav1, Nceh1, Nckap1, Ncor1, Nebl,
Nedd4, Nedd9, Neo1, Nf1, Nfat5, Nfia, Nfib, Nfxl1, Nhsl2, Nipbl, Nlrp1b, Nlrp1c-ps, Nol3, Nr2c2, Nrip1, Nrp1, Ntn4, Ogt, Or51ab3, Ophn1, Osbpl3, P2ry12, Pabpc1, Pag1, Pan3,
Pbx1, Pcmtd1, Pdcd4, Pde2a, Pdzd8, Pgm2l1, Phf14, Pign, Pkd2, Pkhd1l1, Pkib, Pla2g7, Plcb4, Plce1, Plec, Plxdc2, Plxna4, Pnisr, Podxl, Pon2, Pou1f1, Ppfibp1, Ppl, Ppp1cb, Ppp1r9a,
Ppp2r5a, Ppp3ca, Prkca, Pros1, Prrc2c, Prune2, Psmc2, Ptbp2, Ptp4a2, Ptpn14, Ptprd, Qki, Rabgap1l, Rasal2, Rasgrp3, Rassf2, Rbm25, Rbm4b, Rcbtb2, Reep3, Rere, Rfx3, Rif1, Rnase4, Rnf150,
Rnf19a, Ro60, Rock2, RP23-74O12, Rpl14-ps1, Rpl3, Rpl30, Rpl36a-ps2, Rpl36a, Rpl37rt, Rps21, Rps23, Rps7, S100a6, Samd13, Sbf2, Scai, Scd1, Selenop, Sema3c, Sema3d, Serinc3, Serinc5, Serpinb6a, Serpinb8, Sfi1,
Sft2d2, Sik2, Sirpb1b, Sirpb1c, Slc10a2, Slc12a6, Slc16a7, Slc44a1, Slc9a9, Slc9b2, Slco2b1, Slfn9, Slit2, Slk, Slmap, Smarca2, Smpdl3a, Snx29, Sorbs2, Sox4, Spag9, Spopl, Sptb, Sptbn1, Srek1,
Srgap2, Ssbp2, Ssh2, St6gal1, St8sia4, Star, Stard9, Steap2, Stk26, Strbp, Stxbp6, Sulf1, Syne2, Tbxas1, Tcf4, Tfcp2l1, Tfdp2, Tfrc, Tgfbr1, Tgfbr2, Tigit, Timp2, Timp3, Tjp1, Tlr7,
Tm4sf1, Tmcc1, Tmem255a, Tmem72, Tnfsf13, Tnrc6b, Top2b, Tor1aip1, Tpr, Traf5, Trf, Trim2, Trim24, Trim44, Trpm7, Trrap, Tspan8, Tut4, Txndc16, Ube2h, Ubr5, Ubxn7, Ugt1a7c, Usp48, Usp53,
Usp54, Uty, Vcl, Vmn1r58, Vmn2r55, Vps13a, Vps13b, Vps13c, Vsig4, Wdr31, Wls, Wnk1, Wt1, Wwp1, Wwtr1, Ylpm1, Zbtb20, Zbtb44, Zdhhc20, Zeb1, Zfp488, Zfp704, Zfp462

Down-regulated or lower (496):
Creb5, Aars1, Abca1, Abcc1, Acod1, Actb, Actg1, Actr2, Actr3, Adam8, Adam9, AI607873, Akr1a1, Aldoa, Ankfy1, Anxa2, Anxa4, Anxa5, Ap2m1, App, Arap1, Arf6, Arg1, Arl6ip1, Arpc2,
Arpc3, Arrdc3, Ascc3, Asph, Atf3, Atf4, Atp1a1, Atp5f1a, Atp5f1b, Atp6ap1, Atp6v1a, Atp6v1b2, Axl, B2m, Basp1, Bclaf1, Bnip3, Brd2, Bsg, Bst1, C1qa, C1qb, C1qc, C3ar1, Calm1,
Calm3, Calr, Calu, Canx, Cap1, Capg, Capn2, Capns1, Caprin1, Capza1, Capza2, Ccl2, Ccl24, Ccl6, Ccl7, Ccl9, Ccr1, Ccr5, Cd274, Cd300lf, Cd36, Cd38, Cd44, Cd53, Cd68,
Cd74, Cdc42, Cfl1, Cflar, Chmp4b, Clec4d, Clec4e, Clec4n, Clic1, Cln5, Clta, Cltc, Clu, Cmpk2, Cndp2, Copa, Copb1, Cpeb4, Creg1, Creld2, Csde1, Ctnnb1, Ctsa, Ctsb, Ctsc,
Ctsd, Ctsh, Ctsl, Ctss, Ctsz, Cul3, Cxcl2, Cyba, Cybb, Ddx6, Dnajb11, Dnajb9, Dnajc3, Dync1h1, Edem1, Ednrb, Eea1, Eef1a1, Eef1g, Eef2, Eif1, Eif3c, Eif4a-ps4, Eif4a1, Eif4a2,
Eif4e, Eif4g1, Eif4g2, Eif5a, Ell2, Emb, Emilin2, Emp1, Eno1, Eprs1, Epsti1, Ero1a, Erp29, Erp44, Esd, Etf1, Ewsr1, Ezr, Fabp5, Fbxl5, Fcgr1, Fcgr3, Fcgr4, Fermt3, Fgl2,
Flii, Flna, Fndc3a, Fnip2, Fth1, Ftl1, Fxyd5, G6pdx, Gapdh, Gbe1, Gbp2, Gbp7, Gla, Gm12715, Gvin2, Gm7336, Gm8355, Gm8797, Gvin4, Gnai2, Gpnmb, Gpr35, Gpx1, Grn, Gvin1,
H1f2, H2-Ab1, H2-D1, H2-K1, H2-T23, H2bc18, H3f3b, Hdlbp, Hectd1, Helz2, Hexa, Hif1a, H2ac18, Hk3, Hmox1, Hnrnpa2b1, Hnrnpab, Hnrnpf, Hnrnpk, Hsp90aa1, Hsp90b1, Hspa1a, Hspa1b, Hspa4, Hspa5,
Hspa8, Hspa9, Hspd1, Hsph1, Hyou1, Idh1, Ifi204, Ifih1, Ifit1, Ifit2, Ifit3, Ifitm3, Ifrd1, Ik, Il13ra1, Il4ra, Il6st, Il7r, Ipo7, Iqgap1, Irf7, Itgam, Itm2c, Jag1, Jun,
Klf6, Kpnb1, Lamp1, Lamp2, Larp4b, Lcp1, Ldha, Lgals1, Lgals3, Lgals3bp, Lgmn, Lhfpl4, Lilrb4b, Lilrb4a, Lipa, Litaf, Lman1, Lpl, Lrp1, Lrrc59, Lrrfip1, Ly6e, M6pr, Magt1, Manf,
Map2k1, Mapkapk2, Mcl1, Mdm2, Mfsd1, Mki67, Ifi211, Mndal, Mob1a, Morc3, Morf4l2, Mpeg1, Mrc1, Ms4a6c, Ms4a6d, Msr1, mt-Co1, mt-Co2, mt-Co3, Mt2, Mtpn, Mvp, Mx1, Myh9, Myl6,
Nabp1, Naca, Naip2, Nampt, Nars1, Ncf2, Nckap1l, Ncoa4, Ndrg1, Ninj1, Npc2, Npm1, Nucb1, Nucb2, Oas1a, Odc1, Os9, Osbpl8, Ostf1, P2rx7, P4ha1, P4hb, Parp14, Pcna, Pdia3,
Pdia4, Pdia6, Pf4, Pfkp, Pfn1, Pgam1, Pgk1, Phf11b, Phf11d, Phkg1, Picalm, Gpi1, Pirb, Pkm, Plek, Plin2, Plk2, Pnp, Por, Ppia, Ppib, Ppp1ca, Ppp2ca, Prdx1, Prdx5,
Prdx6, Psap, Psma4, Psmb8, Psmc1, Psmd1, Psmd2, Psmd8, Ptbp3, Ptges3, Ptma, Ifi213, Ifi209, Rab1a, Rab5c, Rab7b, Rab8a, Rack1, Rad23b, Rai14, Ranbp2, Rap1b, Rbm3, Rbm39, Rbms1,
Rbpj, Rgl1, Rgs1, Rhoa, Rigi, Riok3, Rnf213, Rnh1, RP23-145I16, RP23-296K6, Rpl10, Rpl13a, Rpl15, Rpl27-ps3, Rpl29, Rpl6, Rpl7a, Rpl8, Rplp0, Rplp1, Rplp2, Rpn1, Rpn2, Rps2, Rps3,
Rps6, Rps6ka3, Rpsa, Rrbp1, Rsad2, Saa3, Samd9l, Samhd1, Saraf, Sars1, Sat1, Scpep1, Sdc3, Sdc4, Sdcbp, Sec61a1, Selenot, Serbp1, Serp1, Serpine1, Sf3b1, Sf3b2, Sgpl1, Shisa5, Sirpa,
Slamf7, Slc11a1, Slc16a3, Slc2a1, Slc3a2, Slc7a11, Slfn1, Slfn2, Slfn4, Slfn5, Slfn8, Snx18, Snx5, Snx6, Soat1, Son, Sowahc, Sp3, Spcs2, Spcs3, Spp1, Sppl2a, Sptlc2, Sqstm1, Srgn,
Srsf1, Srsf3, Srxn1, Ssr1, Ssr3, St13, Stat1, Stox2, Stt3a, Stx7, Surf4, Syk, Tagln2, Taldo1, Tap1, Tax1bp1, Tcf25, Tcirg1, Tcp1, Tgm2, Thbs1, Tln1, Tlr13, Tlr4, Tm9sf3,
Tmed2, Tmed5, Tmed9, Tmsb10, Tmsb4x, Tnpo1, Top2a, Tor1aip2, Tor3a, Tpi1, Tpm3, Tpm4, Tpt1, Tpt1-ps3, Tram1, Trim30a, Trim30d, Trip12, Tuba1b, Tubb5, Tubb6, Txnip, Txnrd1, Uba1, Ubb,
Ubc, Ube2d3, Ubxn4, Ugp2, Unc93b1, Usp25, Vcan, Vcp, Vdac1, Vegfa, Vim, Vmp1, Wdr1, Xbp1, Xdh, Xkrx, Xpo1, Ybx1, Ypel5, Znfx1, Zwint

Gene set: Satb1 Cancer-Associated Dendritic Cells (DCs) knockdown GSE76776
Study: GSE76776
